Organism: Homo sapiens
Source: CM4AI KOLF21J CRISPRi Gene Perturbation Atlas, Harmonizome

Up-regulated genes (237):
TEX19, PLCXD3, SEC11C, GABRR1, NXPH4, SLC22A13, TRIM73, FBN3, FAM216A, PCDHGA11, NR1I3, GPRC5D, GLRA1, FNDC9, VWA7, TMEM86B, APOH, SPECC1, ZBTB47, CHAD, BHLHE41, RTP3, TMPRSS15, ERCC3, KCNA5,
TBC1D3B, ACSF3, GRIA2, KRTAP4-11, ARID3C, SLC46A3, CCNA1, CD80, SPDYE8, SLC9A7, ZNF804A, BPHL, TBX18, PTPN20, ABHD18, LY6G6D, SH2D1B, PFN4, C17orf78, FCRLB, GNAI3, AKR1B15, APLN, AMPD1, INCENP,
TRAF3IP3, AHDC1, ZFP92, CCR8, NDUFV3, ADIRF, MYBPHL, ZNF835, RNF224, HRG, PRG2, GALR3, ADAMTS4, HDC, SERPINB4, ZNF699, LDHC, CDH17, PARP4, FAM90A1, FSHR, RNF227, ZNF582, ANGPTL8, ETV2,
RSPH1, SEM1, MEST, PRSS38, TGM1, DCXR, NLRP7, TNIP3, CALCA, TPBGL, IDH2, GHRH, MINDY4B, TLR1, ALDH3B1, SPDYC, MCHR1, VMO1, UGT2B4, CDC20B, XAF1, EMD, NMUR1, LETMD1, EDAR,
ITIH4, KAZALD1, CIROZ, GLYATL1B, TRIM74, TTC7A, SOWAHB, CORIN, SLC6A1, CYP24A1, LRRC63, GNG8, C4orf50, CGB2, RBFOX1, NUTM2D, NFU1, COX8C, BSND, FZD9, CYP2D6, C2CD2L, ETV1, GJD3, KLHL34,
PSD3, OR14A2, NR5A1, MAP3K19, FUBP3, TPPP, MT1M, CYP2E1, PROC, CACNA1S, CSF1R, PCDHA13, FPR1, FAM86B2, LOC124906892, THSD1, NKX2-5, OR10AD1, PCDHGA7, TACR2, SLC25A36, ZNF777, PIPOX, PAQR4, GVQW3,
LTF, PHOSPHO1, TMEM238L, L1CAM, B3GALT9, DUXB, TEX13C, SLC25A34, CFAP73, SIRPD, PITX3, DOK2, LRRC43, CENPL, AQP6, NDUFB10, CNTFR, SIX1, STING1, P2RX2, AZGP1, TYR, CBFA2T3, COXFA4L2, VSTM2A,
IL15RA, OR52A1, MRTFB, HES3, ASZ1, ARGLU1, KRTAP5-10, CTAGE9, COL1A2, SLC10A5, MAP2K7, CSTL1, OR56A3, PCDHGA12, MFAP5, OR13G1, ANKRD30A, FRYL, WT1, DAPP1, ITGA11, PCDH12, SYCE1L, ZSCAN22, ADAM7,
RUMY1, PDE6A, PLCH2, SEMA3G, FAM221B, VIT, NUDT22, CHAT, PRSS51, DSC1, MUC13, ATP10D, TAB3, TACSTD2, UMODL1, CYLC1, OR1B1, NYX, CTSE, CIPC, COL20A1, PEBP4, FAM163A, ARMCX5-GPRASP2, VCX3A,
UBA7, ZPBP, TMEM156, TRPM5, PDCD1, DNAAF19, LRRC70, MAG, FRA10AC1, LMOD2, PLA2G5, TM4SF19

Silenced gene: EEF1AKMT3
